# CPC005 A549 6H-lasalocid sodium-10.0

Organism: Homo sapiens
Source: Enrichr library LINCS L1000 Chem Pert
Set type: genes differentially expressed after treatment with a drug or compound
Resource: https://clue.io/

Up-regulated or higher (65):
ABCA4, ADCY2, ADH5, AKIRIN2-AS1, AKR1A1, ALDH7A1, ANXA2P1, ANXA2P2, ARHGAP11A, ARHGEF18, ARID4B, ARL3, ASMT, ASRGL1, ATP6V0E1, BAG3, C2CD5, C5, CDH3, CDK10, CEP57, CEP76, CHAC1, CLN3, COPS7B,
COPS8, CPD, CYP2E1, DBP, DDX31, ECEL1, ELL, EPHB1, FSD1, GCLC, IFT122, IGF1R, IL27RA, ITGA4, JUN, KATNA1, KNG1, MACROH2A1, MAIP1, MAP2K2, MARS1, MEIS3P1, MPC2, MTMR7, NBR1,
NCR3, NOS3, NOTCH1, NPHP4, NPRL3, NQO2, PDGFRA, PRPF18, PTK2B, PTMA, PTN, RC3H2, SOS2, TRIM13, YME1L1

Down-regulated or lower (53):
SIRT5 DNAI2 HHEX CEP104 PVR ART3 SGCB B4GALT7 PRB1 NTRK2 B3GALT1 PVRIG TMEM109 CCND3 G6PC2 NFIB DRD1 ACTL8 DSCR4 CASKIN2 ADCK2 ZNF91 CLEC1B DHRS2 RBCK1
COL8A1 PARP2 ZSCAN2 DNASE1L1 WDR83OS ZSCAN12 ZYX ASXL2 ZNF821 SZRD1 ABCG1 IGFBP3 ATF4 AHNAK TNK2 GAS2 ATP2A3 DNAH17 ZNF862 ITCH CDK16 DPYD ACO2 CAMK2A ZNF83
CAPZA2 BECN1 PSMC6
